Set: U87Mg A3 Adenosine Mrs1220 GSE100146 1
Species: Homo sapiens
Database: Enrichr library RNAseq Automatic GEO Signatures Human
Study: GSE100146
Set type: genes differentially expressed between conditions of a GEO RNA-seq study

Up-regulated or higher (250):
HEATR5B ZBTB37 B3GNT2 PUS10 ICOSLG ZNF217 HIPK2 ZBTB41 IRF1 YPEL4 GMFB LIF KPNA5 PLAG1 ANKRD20A3P RIMOC1 SECISBP2L SRCAP CTC-360G5.8 IST1 MAF MID1 HDAC9 CEP250 FHIP1B
KIRREL1 DRC9 CHD2 LMBRD2 PIP5K1A RUSC2 GPBP1 MIER1 ALDH1A3 ARID4B ZNF526 FNDC3B ARRDC4 VDR SMAP2 OXSM CUL5 NBPF1 HAUS6 RETREG3 CMAS PCMTD1 BPNT1 EVC MINDY2
ZNF394 NFE2L2 IL1B R3HCC1L TRIM2 MEPCE RP4-539M6.19 FLCN SLC4A7 NGFR SEMA4D NOTCH2NLA PLEKHM1 EIF5 ATOSB CYB561A3 BAG4 METTL13 OSBPL8 DDIT3 ITGBL1 BET1 LNPEP WDCP H2AC6
CELF1 JMY ROCK1 TRIM23 SLC25A30 ATL2 FEM1C PUM1 EREG RASSF1 ARHGAP5 XIAP ZNF148 ZNF317 ELOA SERPINB2 ARID5B TTC28 ARG2 TOB2 YPEL2 TPPP LIN7C WSB1 HILPDA
CLCN3 C19orf25 FBXO28 FAM53C RP13-1032I1.10 RC3H1 LRRC8E ANKRD50 DHX38 TUBA1A PHC3 TFCP2 JARID2 SPRED1 TENM4 RP11-453E17.3 ZFAND2A GARRE1 SHISAL1 LRIF1 CCDC144A IFRD1 REV3L ABCA1 CHM
LRIG2 BIVM-ERCC5 PGPEP1 ZBTB43 SNX9 CDC42SE2 BROX GNE GABPB2 ABL2 SESN2 IGFBP4 GNA13 RPL7L1 RBSN ZC3HAV1 PLEKHF2 GPR158 SMG1 ZNF134 SMG8 TXNL4B MSANTD3-TMEFF1 WDR6 BDP1
RNF43 HAS2 SLC67A2 GPAT3 SETD5 KCTD7 H2AC18 NOTCH2 ENPP4 SP4 TXNRD1 BCL9 MEIS2 EML1 NECAB1 TTI1 CNBD2 ARL4D CADM1 THAP6 TOGARAM1 SRGAP3 KMT2E CDK12 GPATCH11
MDM2 KLF7 PRKAA2 AHRR DIRAS2 HERPUD1 KLHL6 ADM KHNYN ARRDC2 C6orf62 ITK DDX23 SOX4 PALS1 GOLGB1 WDR20 RP11-1415C14.3 HELZ GREM1 RP11-603J24.9 IL34 TOR1AIP2 ARRDC3 SLC4A2
ATP6V1B2 FAM156A GATA6 FAM107B PPP1R15B AHNAK2 TXNIP ASB8 CSNK1G1 RP11-651P23.4 SMG9 HBS1L BRD2 SPRY2 PLA2G4A LEO1 RHOU NFYA TOPORS APAF1 ZC3H12A CPEB4 PLEKHA2 PPP1R15A TNRC6A
RAB33B MORC3 PDPK2P RP11-507K12.1 DDX6 AC023283.1 TRPM7 DYRK3 ZNF292 RP11-244H3.4 BBX ZNF862 TMEM41B ZFYVE1 SLC4A4 KANSL3 ZNF543 RGPD6 TIGIT HEXIM1 GRIN2A ARHGAP19 GPCPD1 KLHL28 CYP1B1

Down-regulated or lower (250):
ABHD17A, AC004057.1, AC006486.9, ACTB, ADAM8, AFAP1, AL513122.1, ALKBH7, ARRDC1, ATP5F1D, ATP6V0C, AURKAIP1, AVPI1, B3GNT9, BBLN, BCAR1, BCKDHA, BCOR, BEAN1, BHLHE41, BMPER, BUD23, BZW1P2, C11orf96, C19orf81,
C1orf122, C1QL1, C8orf82, CBARP, CCDC107, CCDC85B, CCDC86, CCN1, CCN2, CD70, CDKN1C, CEBPB, CEBPD, CHCHD10, CHPF, CISD3, CLEC11A, CMC2, COMTD1, COPRS, CORO7-PAM16, COX5A, CRACR2B, CRIP2, CRYBG1,
CSNK1E, CSNK1G2, CST3, CTPS1, CTXN1, CXXC5, CYBA, DDT, DEGS1, DNAJB5, DNTTIP1, DYNLT1, E2F4, EBF2, EHD4, EIF1AXP1, EIF4EBP1, ENDOG, ERF, ETV6, EVA1B, EXD3, F8A3, FAAP20, FAM20C,
FASN, FBXL14, FBXL15, FDFT1, FJX1, FKBP1B, FOSL1, FOXD1, FURIN, FZD1, G0S2, GAB2, GADD45GIP1, GAS2L1, GFPT2, GJB2, GNA11, GPR146, GPRIN1, GPT2, GSE1, H2AC19, H3P6, HCN2, HSPB1,
HSPE1-MOB4, HYAL2, IDUA, IER5L, IFI6, IQCJ-SCHIP1, ISG20, ITGB1P1, ITPKA, JUNB, JUND, KCNK15, KLC2, KRT17, LIMD1, LIMS4, LOXL1, LRATD1, MAD1L1, MAMLD1, MCM4, MED27, METRN, METRNL, METTL26,
MEX3D, MFAP2, MFSD2A, MIF, MPG, MRPL12, MRPL41, MRPS26, MT1L, MT1X, MTLN, MUC1, MVB12A, MZT2A, MZT2B, NDP, NDUFAF3, NDUFS8, NICOL1, NME3, NPDC1, NR2F1, NR2F6, NRG1, NRGN,
OAF, PCIF1, PDE4B, PDE6D, PDF, PDLIM7, PDXP, PER2, PFN1, PGP, PHF12, PHLDA2, PIGY, PITX1, PLEKHO1, PNPLA2, POLRMT, POU2F2, PPDPF, PPIAP22, PPP4C, PRR7, PRSS23, PTMS, PYGB,
RAB5IF, RABAC1, RANBP1, RAVER1, REX1BD, RGPD5, RHOB, RNASEK-C17orf49, RNASET2, RNF126, RP11-162P23.2, RP11-347C12.3, RP11-452N17.1, RP5-1022E24.6, RPL13, RPL41P2, RPS15, RPSA2, RTN1, RTN4RL2, RUNX1, SAP30, SCAND1, SDC1, SEMA7A,
SERPINB4, SFT2D3, SH2B2, SHB, SIGLEC15, SLC25A10, SLC35E4, SLC39A14, SLCO4A1, SLX1A, SMIM11, SMN1, SOD3, SPATC1L, SPHK1, SRA1, SREBF1, SRP9P1, SSBP4, ST20-MTHFS, STIM2, SYCE1L, SYNPO, TAF10, TBX3,
TCEA2, TGFB1, TGFBR3L, TLCD3A, TMEM158, TMEM160, TNFRSF12A, TP53I13, TPGS1, TRAPPC5, TRIB2, UBE2S, UBTD1, VAV3, VGF, VKORC1, WDR18, ZDHHC1, ZFPM1, ZNF385D, ZNF428, ZNF580, ZNF787, ZNG1C, ZNRF1
